Organism: Homo sapiens
Source: Harmonizome dataset Tahoe Therapeutics Tahoe 100M Perturbation Atlas
Set type: drug perturbation
Association: gene-drug perturbation associations by differential expression of gene following drug perturbation
Measurement: gene expression by RNA-seq

Increased expression (100):
ENO1, UBC, HSP90AB1, NRG3, SERPINA3, RPS27A, CTNNA1, VIM, CHST11, FLNA, ANGPTL4, FLNB, ASPH, RPS3, EEF2, PFKFB4, AHNAK, AKAP12, GALNT2, AGAP1, TMSB10, PITPNC1, SIPA1L1, GBE1, PPFIBP1,
HDAC4, HNRNPA2B1, RUNX1, MAML3, SMAD3, NAP1L1, PTK2, KDM4C, NPAS2, SPTBN1, DNAJC5, PHLDA1, CFAP20DC, ATXN1, ABTB2, DST, FNDC3B, APOD, TMTC2, TM4SF1, ACTN4, MSI2, PLAT, HIVEP2, IGF1R,
SFPQ, SP100, YWHAG, MACF1, ZMIZ1, PKM, NOTCH2, PCBP2, CD109, HSP90AA1, EHBP1, EMP1, ENO2, LDHA, PARP14, RAD51B, AKAP13, NAV2, TBC1D22A, ACTN1, NAV1, NIBAN2, IFIT3, ASAP2, CTBP2,
RNF144A, AMOTL1, HNRNPH1, FHIT, IGFN1, MICAL3, MLPH, ARID1B, SPDYA, CTTN, HLA-E, FMNL2, PRKCE, MCL1, ITGA3, HDAC9, MELTF, CTNNB1, TANC1, INTS6, PTPRG, DSCAM, CERS2, EFCAB13, MYO9B

Decreased expression (100):
FN1, GOLGA4, HSPA5, RPS6, PABPC1, FMN1, SERPINE2, RPL35A, CXCL8, RPLP1, LSAMP, FTL, ICAM1, EIF1, MT2A, SPARC, CLINT1, IMMP2L, SREBF2, HSP90B1, SQSTM1, SPAG9, GAPDH, MAP1LC3B, TSC22D2,
IGF2BP2, KPNB1, PMEL, TXNRD1, RAB7A, BRWD3, RTN4, RPL34, RPS21, KAZN, PSME4, ELL2, GARS1, RPS2, TENM1, RPL32, ERO1A, TFDP2, RPL12, TFPI2, ANXA5, MAP4, RB1CC1, WDR45B, STAT1,
ADAM17, IL1RAPL1, GNAS, ANKRD28, NUCKS1, CLTC, CENPF, EPS8, CALD1, MKI67, HMGA1, DLGAP1, DDX17, FSTL5, PTPN12, S100A9, TRAM1, SFTPA2, SETD5, SNX9, ACTG1, PRAME, DSTN, JMJD1C, ANKRD1,
PCLO, RPS23, MARK3, TFG, RPL36A, SRP54, PPP2R2A, YWHAZ, MORF4L2, U2SURP, PPP2CA, RAP1B, RPS20, CCDC88A, PRKRIP1, TAX1BP1, RPL7, WASF2, CHCHD2, ATP1B3, TUBB, LGALS3BP, INPP4B, RPLP0, CANX

Set: Ropivacaine (hydrochloride monohydrate)_SK-MEL-2
Ropivacaine (hydrochloride monohydrate) perturbation in SK-MEL-2 cell line (Tahoe Therapeutics)
